Organism: Homo sapiens
Source: Harmonizome dataset CMAP Signatures of Differentially Expressed Genes for Small Molecules
Set type: small molecule perturbation
Association: gene-small molecule associations by differential expression of gene following small molecule perturbation
Measurement: gene expression by microarray

Increased expression (96):
TPI1 EPB41L1 SPTBN1 SMARCA1 IL12B EEF1D GULP1 CFH LGALS8 ZNF528 LIPG MTHFR HIF3A GUK1 MTAP LINC00652 EZR ZNF268 IER3IP1 RPS11 RPLP2 IL20RA PRUNE2 CISH PDXK
RPL14 KCND3 KCNJ5 SPTBN5 MMP3 CDKN1C NEDD9 ZNF623 STK17A SLC4A4 FLJ11292 MARCKS ZNF214 PRRC2C ZFP30 GAN RPL38 H2AX FBXO11 SNTB1 HSP90B1 AP4S1 IL6 MAK DHRS9
EIF5B ANKRD12 SOAT1 KDELR3 KRT7 KDM6B PDS5A ANKLE2 NUCKS1 IFT74 ZSWIM1 ITGB5 RPL10 CHRNA9 KCNAB1 DNAJC24 LARGE1 WBP4 LDLR RPS6KB1 HEMK1 PURA MINDY1 SERINC5 PATJ
KDM6A TTC12 SH3BP2 ERAP1 TGFB2 OAZ3 ITM2B TFG PBXIP1 CEP290 PRKG1 PAX2 CTSF HAUS6 CHRM5 RPL27A MRPL52 TTF2 UBE2I CDC14B U2AF2

Decreased expression (98):
BAK1, KLF13, NRSN2, IGFBP6, NRGN, TSKU, IPO8, POLR2F, ANKFY1, IGFBP4, H2BC12L, TRPM2, IFI30, SF3B5, TIMM50, TBC1D17, MT2A, LY6E, MXD3, RPP25, POLM, PPP2R1A, RPL11, MAPKAP1, MT1HL1,
LSM7, ANKRD13C-DT, MPDU1, ARHGDIB, PGD, MAP4K2, IFI35, DDA1, AXIN1, TSPAN1, MRPL23, PFN1, S100A3, PKM, GLT8D2, OGDH, ZNHIT1, WDR37, SERPIND1, EIF2S3, APOBEC3C, DEF6, CLDN4, CLN6, KDELR1,
UQCR10, TM7SF2, HJURP, POLR3D, GCHFR, MYL9, TRIM25, IKZF5, GNL1, DRAP1, MLF2, CARHSP1, HP1BP3, WBP2, PKN1, EEF1A2, KMT5A, ADAT1, CDCA3, ANXA2P3, S100A4, ID1, TRMU, FCGRT, RABAC1,
NABP2, LRRC61, CGREF1, RAC3, IMP3, ZNF692, TRAPPC2L, SLPI, DNAJC17, ODF2, ISYNA1, SPTBN2, PPP2R5D, BGLAP, DPM2, PTK7, NDE1, ERCC2, MCOLN1, NUDT6, UNC119, SENP2, PLD3

Gene set: ambroxol-6719
